Gene set: BRD-K61909412
Species: Homo sapiens
Database: Harmonizome dataset LINCS L1000 CMAP Chemical Perturbation Consensus Signatures
Set type: small molecule perturbation
Association: gene-small molecule associations by differential expression of gene following small molecule perturbation
Measurement: gene expression by L1000 assay

Increased expression (198):
ASCC3 MEA1 VPS52 VGLL3 IL15 FLT3LG EDIL3 PELP1 CFTR CTDSP1 BCAT2 SGCG APOA4 HMGCL PNPLA6 HOXC13 PSORS1C1 KCNB2 RSF1 MAPK7 SMARCAL1 ZDHHC8BP INSL3 PDGFRB JUNB
ETFB GBP2 SPATA20 ZBTB22 PTPRA GLT8D1 BABAM2 RUNX1T1 PKM LIN28A STRN4 CNPY3 KRTAP1-1 IFITM2 GALNT10 NACA2 CTSF ARAP1 SOCS3 CCDC22 FLOT1 DDAH2 IFI35 SSBP2 PRKN
SMAD6 SOAT2 MID1IP1 H2BC11 KPTN APOA1 TRAPPC8 CAVIN3 UBE3B CDC25B P3H1 KCNK15 PGLS SLITRK5 ARHGAP28 HCN2 PCYOX1L SMG6 LILRA1 SOX12 LEPR COL5A1 MRPL28 PCSK7 GNAT1
GABRA3 C4BPB DLGAP4 DPYSL3 CCN5 NECTIN3 PITX2 CDK16 BRDT WIZ CDC42EP4 SARS1 DDX4 MAB21L1 ACKR3 NBR1 EXOSC1 COL16A1 KRT14 MAP3K6 PLXNB2 NELFE SMAD3 BST2 PGGHG
RABAC1 PKN1 MICU1 FBXO24 TNFRSF1B HTRA2 CENPB ATP9B PMF1 PRMT2IP PEX14 IQSEC1 CDC42BPB NACA4P PLAAT3 ARSJ RNF220 TM4SF20 UQCRC1 IRF1 TAX1BP3 TPM2 RECK TMEM109 ECSIT
PPP4R1 KIF1C TBCB DALRD3 DENND2B GALNT6 XAB2 SEMG2 RMND5B PRDM5 CTAG2 IFT140 IL32 FGF12 KRTAP9-9 GRM8 TENM4 GDF11 PTPRG APOBEC3A GBF1 DPP4 VWA1 FGF8 RNF25
TSBP1 PLXNC1 ADRB1 COL7A1 PFKM MYH13 PPP2R3B ERAP1 SH3BP4 FBLN1 NPC1L1 FRAT1 ZIC3 MAP3K11 HIF1AN SPTAN1 LGALS3BP SOCS7 AFDN-DT BCL3 CER1 IRGC AMDHD2 NR2C1 MEST
KLF12 KLK2 GABRB3 SKIC3 VSX1 TTLL1 MVP P3H4 FNDC11 MAP3K4 TNS2 TEAD4 PTGER2 DNASE1L1 CDKN2B COLQ TRIOBP PACS1 USP48 TMEM214 SRR DACT1 POPDC3

Decreased expression (176):
MSRA, CA8, ADGRA3, ZNF75D, SPP1, MS4A3, DPP6, STRN, DEF8, NPL, TGFA, RHPN1-AS1, SLC13A3, MERTK, LMO2, SLC2A9, ELANE, RETREG1, HOXA11, HAO2, FGF1, HHEX, CRYL1, DCP1A, MPC2,
FCGRT, FPR3, CCL14, CADPS2, CFAP20, PHYHIP, TGS1, ALDH8A1, CDH3, DGKG, NT5DC3, SLBP, AMFR, CD163, HRK, KCNE4, MAPK10, CALU, RNF185, LAIR1, KCNA2, TOP1, FOLR2, MAGOH, USPL1,
COQ10B, GDE1, PTPRB, GLE1, ACSM5, ZER1, SLC27A2, SEPTIN4, GJA4, DAZAP2, CRLF3, MS4A4A, SCAND2P, USP16, TRAF6, PTPRO, RNFT1, TRMT2B, PAXBP1, ZNF507, PDE4B, TPMT, KDM7A, IRS2, GMCL1,
TESC, USP14, DYRK4, GTF3C3, CCNJ, ARL2BP, ASNSD1, TEX10, PNMA8A, SLC25A5, GNA13, ACTL8, ZC3H15, PSMD6, NTSR1, DHRS9, ATP5PF, SLC25A38, TRMT11, ZNF264, RPP14, GORASP2, HDC, AHSA1, PTP4A1,
DPM1, NPHS2, PLD1, MPO, GAD2, DNM3, SGPP1, ATAD2, UCHL5, SLA, RPS6KB1, TLR1, ADORA3, HSPA14, MPHOSPH8, RPIA, MC5R, ZNF280A, ITPR1, ELF1, S100B, RMC1, SLC25A40, ATP12A, SNRPA1,
MS4A6A, LRRC59, NUFIP1, PROZ, CD9, CACNA1H, TMEM183A, PRRG4, LGMN, SDS, AKIRIN1, CNR2, GABPA, VRK1, CCNH, CDK7, AQP1, GRIN2C, SLC22A6, POLE3, ZNF12, DDX18, PSMD14, ATP1B1, ABHD17B,
MARCHF5, SMC2, TIMM17A, PIK3R3, MAOA, MCTP1, MYLIP, FGF9, EFHC2, PRPF18, SLC16A6, NR1H4, A2M, GPHN, DHFR, PTH1R, HSPH1, NR2E1, OR7C2, MYB, EPCAM, MYO16, IFT57, HOXD11, RFK,
SEC61B
